Cell-essential genes and growth restrictive genes in 697
Homo sapiens, BioGRID ORCS

Genes with a negative log-fold change are essential in a B-ALL cell line, genes with a positive log-fold change confer a proliferative advantage upon KO in a B-ALL cell line

Cells: 697 (acute lymphoblastic leukemia cell line)
Setup: Timecourse, 14 Doublings
Phenotype: cell proliferation
Library: Human Improved Genome-wide Knockout CRISPR Library (CRISPRn, knockout, Cas9)
Format: Pool, positive and negative selection
Genes scored: 1592
Analysis: MaGeCK
Study: Lalonde ME (2023), PMID 36134452

Hits (1592):
ABCE1, DLD, GPN2, ANKLE2, WDR33, ATP6V0C, EEF2, RPS15, RPS14, NAMPT, NEDD8, SNRPD3, HARS1, GAPDH, TUBB, H2BC4, TSLIG1, CDC23, SPOUT1, NHP2, H2AC14, ELOC, TXNL4A, PISD, RPAP1,
BANF1, ADSL, RPL37A, PCNA, SRSF3, UBL5, GTF2A2, IMP3, RUNX1, PSMG4, FPGS, H2BC9, NUDT21, PYROXD1, SNRPF, RAD51, SSU72, LONP1, YARS1, SNU13, SF3B6, SARS1, NSA2, RPL8, BCS1L,
TSR2, RPS29, UBTF, DUT, DBR1, RPS20, PAK1IP1, PUF60, CDC27, RBBP4, GGPS1, XRCC3, TUBA1C, POLR2A, ISCU, RPF2, GABPB1, CCNK, SART3, GTPBP4, PHB2, RPL18, UBA52, DTYMK, CFL1,
CDC16, EIF5A, RPS3, IMPDH2, H2AC15, HMGCS1, GET4, PPP4C, PLK4, SOD2, NSF, EIF2B4, RPL23, AARS1, MTHFD1, DPH3, NMNAT1, VPS25, RPS19, RACK1, POLR3B, GPN1, PPAT, TIMM9, HSPD1,
SCD, TUBG1, LAS1L, PPWD1, PPP2CA, SNRPD2, RAD51C, CTDP1, MTREX, FDPS, RPP38, RRM1, RPS11, KIF23, HSPA8, CCND3, RPL13, SMU1, EIF4E, TYMS, RPS18, CPSF3, LARS1, POLR2L, SNAPC4,
PRPF38B, RPL15, BCCIP, CCT2, RPS12, RPL13A, TUT1, RPL36, MED6, VCP, NCBP2, SEPSECS, AHCY, BUD31, PPP2R3C, H2BC3, PRIM1, ACTL6A, PRPF31, LIAS, HINFP, UBE2D3, PRPF38A, NARS1, SRSF2,
DDX21, PSMB4, OSGEP, LUC7L3, WDR74, GMPS, CBFB, PPCS, DTL, TRAPPC3, SRP19, TUBA1B, GART, SNRNP35, H2BC5, PSMA7, SMC1A, RPS2, KAT8, PSMB3, POLD1, TPI1, IPO11, CPSF2, GTF3C5,
RPL3, PTAR1, STK11, NUBP1, U2AF1, DDX18, DPAGT1, ERH, H2AB1, UMPS, DKC1, RFC5, MARS1, GET3, PRPF4, DHDDS, YRDC, BIRC5, PHF5A, EEFSEC, RBM39, RAB10, QRSL1, RPS23, EIF6,
GPX4, RPL37, CLP1, TUBE1, UBE2I, HMGCL, RTCB, MAD2L1, LYRM4, TRIP13, PAICS, H2AC17, HSPA9, CNOT3, CTU1, RPP21, RPS8, COPS5, PGS1, TINF2, RPS5, NOL6, PWP2, SNAP23, DHPS,
NFS1, UTP20, TIMM10, RPS13, SPC24, MOCS3, POP4, GNL3, USP7, ELP3, H2BC7, BUD23, DDX47, GINS2, RCC1, EIF2S3, DHODH, CENPN, MARS2, SDHC, CHEK1, PTEN, CARS1, THG1L, SF3B4,
UTP23, PSTK, TOMM22, PDPK1, MRPL38, POLR2E, COPA, TONSL, WDR55, WDR43, TAMM41, NOP16, AURKB, SF3B5, MBTPS1, VHL, EIF4A1, EIF2S1, POLR1B, ATP5F1B, PPIL1, HDDC2, CRCP, MCM2, RPL38,
RPP25L, CTPS1, FH, PSMA4, SASS6, POLR2H, ERCC3, PES1, GNB1L, RNGTT, INTS3, KARS1, PMM2, NOP56, CAD, LRR1, SUPT6H, ATP5F1A, SNAPC2, GOT2, TPT1, POLR3A, UNC50, PCYT1A, DAP3,
H2AC6, PMPCB, POP1, COA7, WDR18, PHB1, H2AC12, OGDH, RUVBL2, LSM2, RPA3, DDX54, ATP6V0D1, LTO1, POLR2C, IARS1, SARS2, RPS21, DNLZ, RRN3, RPL27A, MAF1, UBA1, SLC25A3, NPM1,
DDX10, DNM2, POLR1F, MAK16, DAD1, RPAP2, GNE, EIF4A3, TARS2, ABT1, DYNLRB1, EIF1, TRMT112, PCYT2, CSE1L, NUBP2, INTS11, VMP1, RPL4, DHX35, SBDS, UBE2M, ZBTB11, HAUS6, ATP6V1E1,
LIPT1, CCT4, CHMP2A, NRF1, RPL36A, POLR2F, TUBD1, BCL2, RPS6, RTEL1, MAD2L2, FARS2, INTS4, DHX16, AUH, ABCB7, RMP64, GMPPB, CCT7, RPL19, ATP6V0A2, RPA2, ACTR10, PGK1, LSM11,
ATP6V1B2, GRPEL1, CDK1, RPS9, MAGOH, ARIH1, POLR2D, POLR1C, TIMM13, MDN1, LSM10, MAX, EIF3I, PRC1, TBL3, XRCC2, PDCD2, MED20, PARS2, AK2, OXSM, RPS16, CYB5B, TIMELESS, DNAJA3,
VPS28, CTCF, RUVBL1, DYNC1H1, WDR82, ORC3, THOC2, POLR2B, MRPL23, WDR83, GARS1, UBE2S, HSPA5, SDE2, ACO2, TTI1, MRPS21, DCTN5, LIG1, GTF2H3, POT1, MYC, HSD17B10, TWNK, CDC7,
GUK1, CDS2, OTUB1, PGD, NXT1, SUCLG1, RPL10A, ALDOA, CHCHD4, DDX56, XRCC6, NUTF2, ESPL1, BRF1, TELO2, RPS7, WDR24, CENPK, CHMP4B, RPLP2, POP5, RPL7A, TPRKB, SLC25A26, RPL7,
SLC19A1, CSNK1A1, RHEB, ATIC, SRRT, DCTN6, PSMA2, TAF1C, SSRP1, RBMX, CHAF1B, HEATR1, SEH1L, MED31, YKT6, TAF6L, COA5, GFPT1, TTC27, TOP3A, CENPM, TBCB, PSMA6, SMARCA5, RNF20,
KRR1, RCL1, TAF6, POLR2G, RBM14, NELFCD, FTSJ3, POP7, SLC25A12, SMARCB1, ARL2, RBM22, EIF3D, GTF2H4, SIN3A, RPL27, SSB, ANAPC10, PAFAH1B1, MEF2C, SS18L2, VARS1, RIOK2, FARSB, LETM1,
CMPK1, CDIN1, PRMT1, AIRIM, HNRNPL, TP53RK, HJURP, PSMD6, SUPT4H1, BRF2, MLST8, CPSF4, ATP6V1A, PRELID3B, HEMK2, PSMA5, H2AZ1, CLNS1A, AMD1, POLD2, PSMD11, SLC4A7, GSPT1, AAMP, NFU1,
SDAD1, MTG2, FEN1, DIMT1, ATR, CDT1, NOC4L, PSMD2, SUPT16H, DIS3, EPRS1, UBA2, XPO1, ELOB, TUBGCP2, H3C14, UFD1, RPE, SMC6, NUS1, TUFM, METTL14, POLR3H, NVL, ELOF1,
GAK, EIF1AD, MRPL57, RPP30, DDX49, MCM3, MRPL47, EIF3F, POLA1, HSD17B12, RFC4, ROMO1, KANSL1, COX6B1, ATP5PB, AP2S1, MRPL41, EIF2B2, ELP6, GNL3L, IGBP1, DHX33, PNO1, PDRG1, UTP4,
RAE1, RAD51D, HSCB, PRPF19, COQ4, H4C11, PMF1, CDC37, EFL1, GLRX5, RER1, SNRNP25, ABHD11, CTNNBL1, ZWINT, DDX3X, TNPO3, GTF2E1, TRRAP, MFN2, POLA2, EBF1, ARFRP1, FAU, POLR2I,
CDC5L, PPA1, OGT, CDC123, RPLP0, NSL1, IBA57, WARS1, METAP1, NAPA, CINP, FNTB, XAB2, SNF8, SF1, FBL, PLK1, HDAC3, TUBGCP4, TTC4, EIF3B, HAUS1, ALG11, HUWE1, C19orf53,
ERCC2, UROD, MSTO1, UXT, ZBTB17, SNRPD1, SLC5A3, TSR3, TBCD, ZCRB1, EFTUD2, SF3A3, CWC22, SUPV3L1, COX10, PRPF8, RNASEH2A, RRP12, STX18, QARS1, PRKCE, EIF2B5, RPL35, RRM2, ZWILCH,
SNRPB, AIFM1, RANGAP1, VRK1, ATP2A2, RTF2, NPLOC4, CHD8, WDR70, H2AC7, HNRNPM, CSNK2B, NOC2L, SEC61A1, RPL18A, NAA25, LSM7, TOP1, EXOSC2, CKAP5, SYS1, TXNL4B, ALG1, BUB3, STEAP3,
NAT10, ATP1B3, VMA21, URI1, ELAC2, LSM6, PMVK, U2AF2, URM1, LIPT2, UBE2N, SAP18, POLR1E, CDK7, TFRC, PFDN2, MRPS25, TRIAP1, GINS1, PFN1, NOP58, SMC4, H2AC11, LSM4, GABPA,
POLR1A, USP9X, SLC25A1, RBSN, SDHA, YJU2, PSMB2, MED14, FARSA, PALB2, GEMIN8, RPN1, HYOU1, RAD50, NOP14, PMPCA, NRBP1, TRMT61A, AP2M1, PMF1-BGLAP, RTN4IP1, PSMC3, TAF7, MRPL17, MRTO4,
DDX39B, MRPL12, PPCDC, TADA2B, BCAS2, RNF4, MRGBP, ATP6AP1, DET1, SRSF1, FAM50A, CDC45, FDXR, RNF113A, GTF2E2, PDCD11, COPE, SCAP, H2AX, MRPL28, NCBP1, OIP5, COQ3, PSMB1, CDK4,
COPB2, TRNAU1AP, CMAS, DDX55, NDC80, EIF5, ANAPC4, MCM6, SPCS2, TAF1, STX5, MNAT1, H2AC18, PTPA, VPS52, COPS4, TRMT6, STEEP1, SRD5A3, DDB1, OGA, MIS18BP1, MRE11, KCTD5, NCAPG,
PSMB6, NOB1, CMTR1, MRPL21, ATP6V1G1, PSMD12, DNMT1, CIAO2B, TFAM, WDR77, DARS2, SYVN1, SLC35A1, EIF1AX, ATP5MF, GTF2A1, H2AC20, RANBP1, ASCC3, SPDL1, CD79A, EXOSC7, PFDN6, SAE1, NAA50,
TSR1, HCFC1, RPTOR, NOL9, CMTR2, SKP1, NABP2, SSBP1, SELENOI, PAX5, XRCC1, ARID1A, PELP1, EP300, EIF2B1, CENPP, ZPR1, MED11, DPY30, HTATSF1, EMC3, YJU2B, RBBP5, WBP11, RBBP6,
AGPS, PPIL2, EIF2B3, DOHH, PPIE, CENPA, HAUS4, FOXO1, SRBD1, PSMB7, ATP5PD, RNF168, SLC25A19, PABPC1, ATP5F1D, ATP6V1H, PKMYT1, KNTC1, RINT1, GCSH, MECR, RPA1, ECD, CRNKL1, TOPBP1,
EIF4G1, DNAJC8, SRCAP, MRPS27, SBNO1, DHX9, HIRA, LSG1, CFDP1, HNRNPK, VBP1, MRPS11, ZMYND8, DDX51, DCTN2, GCLC, NUDC, UBE2G2, UQCRC2, RICTOR, SLC16A1, HAUS7, PGM3, PCID2, DCLRE1B,
MRPL11, EXOC5, RAD51B, CDK6, GPS1, MARCHF5, TRAPPC1, NCAPH2, MED19, FLCN, DCPS, RPLP1, WDR59, PAM16, CIAO3, NUP85, EIF3G, IMP4, RPL28, RPL14, PRELID1, CLTC, RRS1, WDR75, MRPS35,
COASY, XPOT, RPS24, RSL1D1, MED18, SETD1B, MED27, USP39, ZMAT2, SCO2, MRPL55, ATP5MG, SYMPK, PTCD3, NELFA, IPO13, CACTIN, RAD9A, POLRMT, LTV1, SFSWAP, VMA22, EIF3A, TRMT5, SNRPC,
MCM7, ACIN1, SINHCAF, COX5A, NDUFAB1, CDC26, MTG1, ATXN7L3, NIPBL, RPS6KB1, TRAIP, MCM5, ADAT3, MAT2A, CDK12, MED23, UROS, TACC3, DLST, NAA20, ZC3H18, ATP5F1C, ABCF1, SLC2A1, SAMM50,
HK2, MED29, TRPM7, NDOR1, UTP11, NDUFS2, FIP1L1, GFM2, METAP2, WDR1, SLC35B1, STRIP1, VPS51, EMC6, DDX20, TEFM, ISY1, VPS37A, SMARCE1, DCTD, MANF, SCYL1, CTR9, RPS19BP1, DMAP1,
VPS16, TCF3, GOSR2, PABPN1, MVD, NOL12, GINS3, TKT, SEC13, EXOSC9, CENATAC, CRLS1, KANSL2, DROSHA, NDUFA11, HAUS5, NOP2, MED28, GEMIN7, SDHAF2, TXNRD1, KIN, NLE1, GEMIN4, SMC2,
NUP155, NOPCHAP1, UPF1, MLLT1, CCT8, MRPS18B, ATP6V0B, COG1, CFAP298, COA3, FNTA, CEP295, MRPL53, GINS4, ZNF335, ELP4, USP8, NDUFA1, REV3L, NOP9, TRUB2, MDM4, GPKOW, RPL35A, NIFK,
TRA2B, DDX23, SUPT5H, BRD4, TTC1, MMS19, MRPL34, ATP5MF-PTCD1, VMA12, MRPS5, DNAAF5, ANAPC5, CDIPT, POLR1G, DGCR8, DHX37, KIF18A, TEN1, AFG2B, STIL, NKAP, PPA2, CTU2, YY1, NDUFA13,
CSTF1, NIP7, CEBPZ, TAF12, CHORDC1, NDUFS7, EXOC2, SLC39A7, AASDHPPT, ZW10, WDHD1, DCTN3, ATF4, RABIF, MTOR, RRP7A, MRPL44, NCAPD2, DDX46, PSMG2, CDC20, TRAPPC5, MRPL4, SUGP1, SNRNP70,
EIF4G2, CCT3, DNAJC17, OAZ1, WDR3, COPG1, EMC1, NOL7, INTS5, DDOST, TBP, PPP1R10, DNTTIP2, NCAPH, ALG13, FCHO1, KPNB1, JTB, WDR48, GBF1, MRPL27, DDX27, DDX41, GEMIN5, NHLRC2,
TTI2, CEP85, COX11, RNF40, DAXX, ATXN10, TRNT1, PSMD3, PSMG3, VPS18, SETD1A, MCL1, TOMM40, GTF3C4, RPF1, GTF2H1, SLC7A5, NSMCE3, AARS2, FBXW11, AKIRIN2, SKP2, SF3B3, GNL2, GTF2F1,
HGS, NDUFS1, LARS2, H3C8, ZNF574, MCM4, PFAS, AATF, MED26, INTS9, EXOC6, LENG1, EP400, THOC1, ELL, POLE, TEDC2, DDX5, C19orf25, HUS1, CSTF3, RABGGTA, TADA3, ZRSR2, IK,
DPH6, COX20, ZC3H4, AFG3L2, NAA15, PPP1R8, RBM25, YPEL5, LRP8, CCDC12, NUCLEOLIN, COA4, CHERP, COG7, KTI12, TAF1A, RRP9, MRPL24, NELFB, RBM33, CHAF1A, NDUFA2, SNUPN, PELO, VARS2,
NUP107, POLR1H, MED21, CHMP6, NUP93, MRPL20, METTL23, NDUFB7, MATR3, CENPO, GRWD1, YARS2, SYF2, INCENP, RNF8, SPRTN, COX4I1, HAUS2, SUDS3, NUP58, EXOSC8, PDSS2, SNRNP48, KDM2A, SERBP1,
RPP14, NOP10, TICRR, USE1, ANAPC1, TANGO6, COPS6, MRPS18A, PRPF40A, NBAS, MRPS12, YTHDC1, TSEN34, NUDCD3, UBE2L3, CHTOP, NUP205, VPS72, PSMC4, MED12, COPZ1, DICER1, COG3, DHX8, NMT1,
NUFIP1, HNRNPH1, HYPK, TIMM22, TEDC1, PNKP, PPAN, BMS1, ASF1B, SEPHS2, RANBP3, DCTN4, TSEN54, DIDO1, SACM1L, AQR, PHF12, DNAJC11, MED24, ZEB2, EMC7, EIF4H, UAP1, NOP53, NAA10,
EXOSC6, WDR7, SNAPC5, DOLK, NOL8, DDX11, SMS, SPCS3, EXOSC3, COQ7, WDR25, CD79B, CAPZB, CXXC1, ISG20L2, RNASEH2B, ESS2, CIAO1, NDUFS8, RNASEH2C, KCNJ2, MRPS26, CAMLG, MASTL, NUP88,
TMEM258, EAPP, GTF3C1, CDC40, KANSL3, ACLY, PEX7, VPS53, PPM1D, ARMC7, SF3B2, SRSF7, ELP1, SFPQ, MRPS34, RSRC2, EMC4, GTF3A, CLASRP, ELP5, FDX2, GATB, PRPF6, PNN, FAM32A,
RBBP8, TMED10, DCTN1, C9orf78, TTF1, NUP62, MFAP1, PDSS1, DHX30, LEF1, POLR1D, NDC1, RGP1, AURKAIP1, PTPN23, URB2, TAFAZZIN, ALG12, PRPF3, RBM19, SRRM1, UTP18, LAMTOR2, XPO5, SNIP1,
IGLL1, XRCC5, THOC6, BPTF, NCAPG2, MTPAP, CIAPIN1, WDR36, NDUFC2, SLC25A51, SEC16A, INTS1, CHD4, USP5, TMEM185A, ILF2, DDX19A, RNPC3, USP37, MCRS1, CHMP3, G6PD, NUMA1, NR2C2AP, ARGLU1,
ERCC4, MYBBP1A, UBE2C, ZNHIT3, SYK, MPDU1, GFER, NSMCE1, ZNHIT1, HAUS8, EHMT2, SNRNP200, MRPL10, VPS33A, RPL11, CUL1, ZNF830, MRPL36, MED22, DDX42, SRRM2, PHAX, CDK11A, ARPC4, NDUFB9,
GATC, ARID2, CNOT2, SRSF6, NFKBIA, SMG7, RFC2, EXOSC4, COG4, ATXN2L, MEAF6, BOD1L1, U2SURP, MRPL51, MRPS22, UBAP1, SGF29, EXOC3, MVK, THRA, RMP24, ANAPC2, MED16, COG5, ATP5PF,
PFDN5, THOC5, PEDS1, USP36, PIK3CD, MRPS30, TOMM70, MBNL1, NDUFB10, SEC61B, MAPKAP1, SMARCC1, BOP1, NDUFB4, PNP, VPS39, COG8, MRPS6, ACTR1A, EXOSC1, COG6, DPH1, DHX29, CEP63, GEMIN2,
BCL2L1, TUBGCP6, PCF11, CDAN1, ISCA2, MRPL9, MED17, TRAF2, YEATS2, CDK10, MRPL43, SLC3A2, ZNF407, TTF2, EIF3H, WDR46, IWS1, MTF1, MIMS1, CTC1, RBM28, GTF3C2, MCAT, CCNF, SART1,
PRORP, CIRSR, NFYA, RPL36AL, GLRX3, PGLS, PIK3C3, INTS2, GEMIN6, MED30, ALG2, TGS1, MNT, BUD13, CLSPN, PDCD7, ZMAT5, STUB1, THAP3, PAXBP1, EXOSC10, PI4KA, NELFE, POLR3E, PRDM10,
MRPL49, NAA30, CPSF1, SRPRB, SMARCD1, CEP350, BNIP1, CCDC86, REXO2, NUP214, H3C11, TAF4, SPPL3, EBNA1BP2, PAF1, TAF5, SMG5, POU2AF1, CIT, COX18, EXOSC5, SLC38A2, METTL17, SRF, ATP6V0E1,
UTP25, VPS8, MYBL2, HNRNPD, ILF3, PEX10, POLR2M, SLC7A6OS, MEPCE, KAT2A, PPP2R2A, TRAPPC8, PTPMT1, PIK3R4, SRSF11, MED9, FAR1, PATZ1, MTO1, HMGCR, NOM1, ANKRD11, SKA3, MRPL19, TAF10,
ECSIT, EIF2AK4, ICE1, KMT2B, WDR20, FASTKD5, RBM42, UXS1, ZNF622, CNOT11, ACAD9, WRAP73, TIMM29, MAD1L1, CHKA, EXOC4, ELAVL1, MTHFD2, DUS2, EXT1, DDA1, GTPBP8, CNOT1, ZFC3H1, CRAMP1,
MRPS7, CCDC137, GPI, SPAG5, POU2F1, ATP13A1, THAP11, MTFMT, COMMD5, CREB1, NDUFB11, BCL11B, CIP2A, ANAPC11, BBC3, RCN3, CD164, SIAH2, KDM5D, BBX, ETV6, BCL2L11, RNF169, SZT2, USP28,
GABRA3, ZFP36L1, KDM6A, BIRC6, TSC1, LNPEP, GALE, PMAIP1, SLC35A2, MPC2, TP53, PDHB, DEPDC5, NPRL2, TBC1D4, STK38, ADAM10
